Organism: Homo sapiens
Source: Enrichr library LINCS L1000 Chem Pert Consensus Sigs
Set type: genes differentially expressed after treatment with a drug or compound
Resource: https://maayanlab.cloud/sigcom-lincs/#/Download

Up-regulated or higher (247):
LBR, RBX1, S100A2, MAGEA6, PDCD10, QPCT, ING3, COL5A1, PSMC6, ALB, COL4A5, TPSAB1, ASPN, NAT1, PDGFD, TIAL1, CASP10, EED, DAPK1, TNS3, TCF4, DUOX2, ADCY1, CKAP2, PLS3,
NEDD9, CDH11, PBX1, PNOC, RAB5IF, HEATR1, PEX2, NNMT, MATN2, DEK, VCAN, TJP2, DPYSL3, ABCB6, DCLK1, UBE2E3, CPB1, TNFRSF17, COL10A1, KCNJ16, IRF4, BTG2, NOTCH2, MGAT2, ADAM28,
DDX3X, PDGFRL, MYRF, EGR3, F13A1, CPVL, FBXL7, DENND1A, CLDN1, WDR41, REPS2, COL11A1, MAFB, PPP4R1, PSMA2, AURKA, SRPK2, NAA50, CDYL, SPART, FUCA1, ZDHHC6, PSMD6, CCNA2, CDH6,
THBS2, DHRS2, NPTX2, FAM111A, GREB1, SFRP4, SON, CD86, FKBP5, MAD2L1BP, ZNF410, PRKD3, EXOSC4, SERPINA1, ISLR, KCNK1, ADGRE1, MINPP1, POMP, NANOG, MUC1, ADH5, ROBO1, VRK2, NAV3,
LSP1, CORO1C, CTBP2, FAM3C, GPRC5A, EIF4E2, FUT8, GTPBP8, SCAND1, CLIC5, ADGRG2, APPBP2, AKR1C1, NPY1R, CRYBG3, PCNA, SPOCK1, SEC14L1, BASP1, AP1S2, DLK1, CX3CR1, ESRP1, EPS15, PTP4A1,
CKS2, ATP6V1A, MYH10, CCNB1, MARCKS, DACH1, MALT1, AP5M1, IGF1R, EGR1, DNAJB12, BICC1, PDLIM5, CLIC4, PRR7, DSE, PRKAR2B, LAMA2, ALOX5, TRIM16, AKR1C3, SGCB, PSMA3, SNX11, PANK2,
SASH1, PPP4R3A, FXYD3, THY1, NREP, AP1M2, CPA3, PFKM, FBN1, DMXL2, CCN5, ZMYM2, PUDP, TMEM126B, TCIM, SNRPG, MAGEA3, F2RL1, TXNDC9, XPO7, PRDX3, PIR, PF4, TLR4, LRRC15,
MRPL42, PLXNC1, PIEZO2, DNAJC12, PBK, DST, GSPT2, SMARCA5, AIM2, L1TD1, CREB1, MAP7, EVI2A, S100P, MORF4L1, DKK2, TXNL1, BAZ2B, PLAGL1, SYT1, NOTCH2NLA, SELENOP, PHACTR2, TFF1, MIOS,
TFDP1, PTPRD, MBP, KLK7, FMO1, UPK1B, MLLT3, MFAP5, AEBP1, ZHX2, UGP2, MRPL19, RAP1A, CTPS2, PPBP, SERPINA5, SLC25A24, MXRA5, SMC1A, CAPZA2, AASDHPPT, CXCL14, GPX2, KLF10, TMX1,
CLTB, LAPTM4B, EPB41L2, HSPA8, BAG2, PCLAF, PPP2R2A, CALD1, GCH1, FGFR2, THBS1, CTSH, POLR1D, USP1, FEZ1, CDC5L, GPNMB, RDX, GATM, ENOPH1, PPM1D, CPOX

Down-regulated or lower (248):
PTCH1 CAPN2 BAG3 PLVAP MAN2A1 PCK1 CEP70 ATP1B3 ANXA1 SPOCK2 KDM5D RGS2 COL1A1 HLA-DQA1 MT2A CD34 DPP4 KLF11 PPM1F TOMM34 ALDH2 TSC22D1 RPS4Y1 GABARAPL1 PAMR1
LGMN CEMIP2 TGM2 DDIT4 PGGHG PCSK5 PTPRE NMT2 AZGP1 CEBPB HPCAL1 TBXA2R DNAJB9 LRRFIP1 GABRP ERAP1 NR4A2 TBX3 NFATC3 TRPV2 GSDMB FABP5 PBXIP1 HDHD5 GPD1L
YPEL5 GAS6 OPHN1 LGALS3 TTC3 TFPI2 CYB561 NFIL3 SPARCL1 ESM1 CERS6 RBMS1 HSPA5 IL17RB RAMP1 XBP1 ARHGEF6 KCTD12 SPRY4 TMEM204 PLAAT4 RETREG2 GLUL POLG2 SMAGP
FGF13 LTF SYNM DSP MDK MT1HL1 COL3A1 PRKCQ PTN SCD5 CTSZ AHNAK AKAP1 MT1X EPHX1 NRIP3 BMP5 VAMP1 PRF1 NMRK1 EFNB2 SH3BGRL3 SKP1 CRABP2 PITX1
DHRS3 ZNF331 TYROBP GREM2 AMPD3 SERPINB1 MLPH IL2RG ITM2A HERPUD1 TESK1 HAS2 MAP2K5 SELENBP1 RGCC TNIP2 CYTL1 CHPT1 NR1H3 HYOU1 DNAJB6 PENK LRRN3 TSPOAP1 COL6A3
STEAP3 MGP STX1A KRT15 SHB TCF7 EML3 GNAQ MT1G NPIPA1 CDKN2A COLGALT2 ESYT1 SLC12A7 IGFBP6 HSD11B1 S100A10 PDE3B RPS6KA2 NUPR1 ATP9A MCAM IL1RN TBC1D31 GNA11
ATP6V0E2 MSN CYP2C9 EFEMP1 LAMP3 MT1E DNAJB1 PLBD1 LYZ ISCU PAPSS2 MT1M SOX9 HEY1 CX3CL1 JUND CHI3L1 GZMA BCL3 PLPP3 SLC5A6 TRIM2 FTH1 MICAL1 RAC2
RARRES1 GRAMD4 FOXD1 COL1A2 PEBP1 NOTCH3 CHI3L2 CD96 WDTC1 TOMM20 CES2 IFRD2 ZBTB10 NHERF1 MT1F HSP90B1 TRIB3 MSX1 HBEGF S100B CSRP2 NPDC1 COL6A2 LY6H HSPA6
IL1R2 BAALC SOD2 DDX3Y MARK4 CD69 MMP9 PLXND1 DENND1B SLC46A3 EFNA1 G0S2 ALDH1A2 DDIT3 VPS28 A2M SLC4A4 RNF128 CLEC11A SLC2A3 MBOAT7 CRAT LEF1 PCGF2 COL6A1
TFPI ACO1 STC2 RBM34 LEPR CD74 PRKCA CCL18 CNIH3 BDKRB1 KRT14 MT1H PROM1 PLD3 HAPLN1 EIF1AY CD3D SYNGR3 CIB1 FN1 NRP1 NDRG1 TMBIM6

Set: Kinetin
